Organism: Homo sapiens
Source: Harmonizome dataset Tahoe Therapeutics Tahoe 100M Perturbation Atlas
Set type: drug perturbation
Association: gene-drug perturbation associations by differential expression of gene following drug perturbation
Measurement: gene expression by RNA-seq

Increased expression (100):
CEP250, HMGCS1, HNRNPA2B1, NCOA3, CATSPERB, CLTC, PTK2, THSD4, JMJD1C, ANKRD36C, ITCH, GRB10, TRPS1, LPP, NEDD4L, ESYT2, LIMCH1, PTPRK, AGAP1, ZMYND8, TBL1XR1, ANXA2, FBXL20, EFNA5, ACSS2,
GMDS, TRPC4AP, LASP1, PPP2R5E, STAT1, SRCIN1, MSI2, PRRC2B, ZBTB20, GATAD2B, SBF2, TMCC1, TC2N, RNF19A, VAV3, KIAA1217, DHX15, SETD5, SMG1, TTC6, ADAR, BZW1, DSCAM, KDM7A, PPP6R3,
DNAH14, RBM47, EEF1A1, USP34, WAC, WDFY3, AFF1, HSPA8, DENND1B, KIF16B, PRELID2, CCSER1, AP2B1, HIPK2, CTBP2, PTEN, SMC4, PARD3, GNPDA1, AKAP9, RBPMS, GPRC5A, TMTC2, ARHGEF38, RAD51B,
INTS6, SEPTIN11, CDK13, TAS2R14, BAZ2A, TBC1D8, LARP4B, TRIO, FAM168A, ANKRD17, UBA6, ITPR1, KMT2E, IL1RAPL2, BBX, SOS1, RPRD2, ENAH, CSNK1A1, PLEC, KMT5B, BIRC6, AHCTF1, MACF1, TFRC

Decreased expression (100):
- RPL23 (ribosomal protein L23)
- RPL19 (ribosomal protein L19)
- UBC (ubiquitin C)
- TMSB10 (thymosin beta 10)
- HSPA5 (heat shock protein family A (Hsp70) member 5)
- MT2A (metallothionein 2A)
- GAPDH (glyceraldehyde-3-phosphate dehydrogenase)
- SLC38A1 (solute carrier family 38 member 1)
- YWHAB (tyrosine 3-monooxygenase/tryptophan 5-monooxygenase activation protein beta)
- S100A9 (S100 calcium binding protein A9)
- ACTG1 (actin gamma 1)
- AHNAK (AHNAK nucleoprotein)
- PSMD3 (proteasome 26S subunit, non-ATPase 3)
- CCNI (cyclin I)
- PABPC1 (poly(A) binding protein cytoplasmic 1)
- CALM1 (calmodulin 1)
- S100A8 (S100 calcium binding protein A8)
- EEF2 (eukaryotic translation elongation factor 2)
- SERPINA3 (serpin family A member 3)
- PTMA (prothymosin alpha)
- SDC4 (syndecan 4)
- ABCC3 (ATP binding cassette subfamily C member 3)
- SERPINB4 (serpin family B member 4)
- SERPINB3 (serpin family B member 3)
- CDK12 (cyclin dependent kinase 12)
- ARL6IP1 (ARL6 interacting reticulophagy regulator 1)
- NUCKS1 (nuclear casein kinase and cyclin dependent kinase substrate 1)
- HSP90B1 (heat shock protein 90 beta family member 1)
- LOC112694756 (uncharaterized LOC112694756)
- ATP1B1 (ATPase Na+/K+ transporting subunit beta 1)
- MYL12B (myosin light chain 12B)
- RPS6KA3 (ribosomal protein S6 kinase A3)
- TMSB4X (thymosin beta 4 X-linked)
- RPS19 (ribosomal protein S19)
- RPL32 (ribosomal protein L32)
- S100A6 (S100 calcium binding protein A6)
- IER3 (immediate early response 3)
- CYP1B1 (cytochrome P450 family 1 subfamily B member 1)
- JUN (Jun proto-oncogene, AP-1 transcription factor subunit)
- S100A7 (S100 calcium binding protein A7)
- TPT1 (tumor protein, translationally-controlled 1)
- NPM1 (nucleophosmin 1)
- RPL8 (ribosomal protein L8)
- GRHL1 (grainyhead like transcription factor 1)
- IGFBP5 (insulin like growth factor binding protein 5)
- SPTSSA (serine palmitoyltransferase small subunit A)
- RPS3 (ribosomal protein S3)
- KRT8 (keratin 8)
- RPL34 (ribosomal protein L34)
- PFDN4 (prefoldin subunit 4)
- CBX3 (chromobox 3)
- UBE2V1 (ubiquitin conjugating enzyme E2 V1)
- MT1X (metallothionein 1X)
- PDIA3 (protein disulfide isomerase family A member 3)
- MYL12A (myosin light chain 12A)
- EIF4A1 (eukaryotic translation initiation factor 4A1)
- HIF1A (hypoxia inducible factor 1 subunit alpha)
- NIPSNAP2 (nipsnap homolog 2)
- S100A10 (S100 calcium binding protein A10)
- GOLGA4 (golgin A4)
- PRRC2C (proline rich coiled-coil 2C)
- CCND1 (cyclin D1)
- KRT7 (keratin 7)
- CD63 (CD63 molecule)
- LMNA (lamin A/C)
- MIEN1 (migration and invasion enhancer 1)
- CALM2 (calmodulin 2)
- PSMB3 (proteasome 20S subunit beta 3)
- TENM2 (teneurin transmembrane protein 2)
- MARCKS (myristoylated alanine rich protein kinase C substrate)
- DUSP6 (dual specificity phosphatase 6)
- EXT1 (exostosin glycosyltransferase 1)
- ARFGEF2 (ARF guanine nucleotide exchange factor 2)
- UBE2Z (ubiquitin conjugating enzyme E2 Z)
- RPL35A (ribosomal protein L35a)
- IPO7 (importin 7)
- LY6E (lymphocyte antigen 6 family member E)
- CD164 (CD164 molecule)
- YBX3 (Y-box binding protein 3)
- EIF1 (eukaryotic translation initiation factor 1)
- PDIA4 (protein disulfide isomerase family A member 4)
- RPS13 (ribosomal protein S13)
- SPDYA (speedy/RINGO cell cycle regulator family member A)
- CTNNB1 (catenin beta 1)
- RRBP1 (ribosome binding protein 1)
- VMP1 (vacuole membrane protein 1)
- FTH1 (ferritin heavy chain 1)
- PIK3R3 (phosphoinositide-3-kinase regulatory subunit 3)
- HRNR (hornerin)
- DOCK5 (dedicator of cytokinesis 5)
- ELL2 (elongation factor for RNA polymerase II 2)
- NFKB1 (nuclear factor kappa B subunit 1)
- CHCHD2 (coiled-coil-helix-coiled-coil-helix domain containing 2)
- TAX1BP1 (Tax1 binding protein 1)
- TXNRD1 (thioredoxin reductase 1)
- FTL (ferritin light chain)
- DSG2 (desmoglein 2)
- STK4 (serine/threonine kinase 4)
- AREG (amphiregulin)
- ZFP36L1 (ZFP36 like 1 zinc finger CCCH-type)

Set: Methylprednisolone succinate_BT-474
Methylprednisolone succinate perturbation in BT-474 cell line (Tahoe Therapeutics)
